Organism: Homo sapiens
Source: Enrichr library RummaGEO DrugPerturbations 2025
Set type: genes differentially expressed after treatment with a drug or compound
Resource: https://rummageo.com/

Up-regulated or higher (1184):
AAMP, ABCD3, ABCF2-H2BK1, ABHD16A, ABHD4, ABI1, ABL1, ABTB2, ACKR3, ACTA2, ACTC1, ACTG1, ACTN1, ACTN4, ACTR2, ACTR3, ADAM15, ADAMTS15, ADD3, ADH7, ADIPOR1, ADIPOR2, ADO, ADPRH, ADSS2,
AEBP1, AFTPH, AHCYL1, AHNAK, AIF1, AKAP8L, AKR1A1, AKR1B10, AKT1, ALAS1, ALCAM, ALDH1A1, ALDOC, ALOX5, ALOX5AP, AMOTL2, AMPD2, AMY1C, ANGPTL2, ANKHD1-EIF4EBP3, ANKRD17, ANXA1, ANXA2, ANXA5, ANXA6,
ANXA8L1, AP1B1, AP2M1, AP2S1, APEH, APH1A, APLP2, APMAP, APP, AQP5, AQP9, ARAF, ARAP1, ARF1, ARF3, ARF4, ARF5, ARGLU1, ARHGAP5, ARHGDIA, ARHGEF25, ARL6IP5, ARL8A, ARPC2, ARPC3,
ASPN, ATF3, ATF4, ATG9A, ATN1, ATP11B, ATP1A4, ATP1B1, ATP1B3, ATP2A2, ATP2B1, ATP2C1, ATP5F1B, ATP5F1C, ATP5MC3, ATP5MK, ATP6V0B, ATP6V0C, ATP6V0E1, ATP6V1B2, ATP6V1G1, ATP6V1H, ATRAID, ATXN7L3, AURKAIP1,
AZIN1, B3GNT2, B4GALT7, BABAM2, BACC1, BAG3, BANF1, BCAP31, BCL2L1, BCL9L, BCS1L, BGN, BHLHE40, BICD2, BLOC1S1, BLTP2, BRD1, BRD2, BRK1, BRMS1L, BRPF3, BTBD3, BTG1, BTG2, BTN3A3,
BUD31, C11orf68, C1D, C1GALT1C1, C1QB, C4B, C6orf62, CAB39, CAB39L, CALHM2, CALM1, CALM2, CALM3, CALR, CAMSAP2, CAP1, CAPNS1, CAPRIN1, CAV1, CBX1, CCN2, CCNG1, CCNI, CCNL1, CCT2,
CCT3, CCT4, CCT7, CCT8, CD164, CD24, CD2AP, CD36, CD63, CD81, CDC37, CDC50A, CDH11, CEMIP, CENPB, CERS2, CERS6, CES1, CETN2, CFAP20, CFB, CFH, CHAD, CHD4, CHMP4B,
CHPF, CHTF8, CIC, CITED2, CKAP5, CKB, CLIC1, CLINT1, CLPTM1, CLTB, CLTC, CMPK1, CNBP, CNN3, CNOT1, CNOT12, CNPPD1, COL10A1, COL1A1, COL1A2, COL3A1, COL5A1, COL5A2, COL6A1, COL6A2,
COLEC11, COMMD3-BMI1, COPB1, COPB2, COPG1, COPS2, COPS6, COPS7A, COPZ2, COQ8A, CORO1A, CORO1B, COX8A, CP, CPE, CPEB4, CPSF7, CRABP2, CRISPLD1, CRTC2, CSDE1, CSF1, CSF1R, CSF2RB, CSGALNACT2,
CSNK1A1, CSNK1D, CTDNEP1, CTDSP1, CTDSP2, CTHRC1, CTNNA1, CTNNB1, CUL3, CXCR4, CXXC1, CYP2A6, DAB2IP, DAD1, DAZAP2, DCAF8, DCTN1, DDOST, DDR1, DDX17, DDX39B, DDX3X, DDX42, DDX5, DDX50,
DENND11, DES, DGCR2, DGUOK, DHX15, DHX40, DHX9, DIAPH1, DNAJA1, DNAJC5, DOCK2, DOCK9, DPEP2, DPEP3, DRAM2, DSPP, DSTN, DTX3, DUSP12, DUSP6, DYNLL1, DYNLRB1, EDC4, EDEM2, EDF1,
EEF1A1, EEF1B2, EEF1G, EEF2, EEPD1, EFR3A, EGR2, EHD1, EIF1, EIF1B, EIF2A, EIF2S2, EIF3A, EIF3D, EIF3H, EIF4A1, EIF4A2, EIF4G1, EIF4G2, EIF4G3, EIF4H, EIF5, EIF5AL1, EIF6, ELOF1,
ELOVL1, EMB, EMP1, EMP3, ENO1, ENPP4, EPAS1, EPHX1, EPRS1, EPS8L2, ESD, ESYT1, ETF1, EWSR1, EXOC1, EZR, F13A1, FAM120A, FAM20C, FAM3C, FAM50A, FBRS, FBXL5, FBXO28, FBXO30,
FBXW11, FGFR3, FGR, FHIP1B, FKBP1A, FKBP3, FKBP4, FLII, FLNA, FLOT2, FMOD, FN1, FNBP1L, FOXO1, FSTL1, FTH1, FTL, FTSJ3, FUCA1, FURIN, FXR1, FZD1, GAA, GAB2, GABARAP,
GABARAPL1, GABARAPL2, GABRP, GADD45A, GALNT1, GALNT12, GALNT3, GAPDH, GDI1, GDI2, GET3, GGNBP2, GLS2, GLUL, GLYAT, GMNN, GMPR2, GNA14, GNAI2, GNAS, GNB2, GNG2, GNG5, GNL1, GOLGA7,
GOLPH3, GOLT1A, GPBP1, GPC1, GPCPD1, GPN1, GPR108, GPR137B, GPS1, GPS2, GPX1, GPX3, GPX7, GRINA, GRK2, GSN, GSPT1, GSTM1, GSTP1, GTF2B, H1-0, H2AZ1, H3-3B, HBP1, HCAR3,
HDAC1, HDAC3, HDAC5, HDAC7, HDGF, HDHD2, HDLBP, HECA, HECTD3, HEXB, HEXIM1, HIF1A, HIPK1, HIPK3, HLA-A, HLA-B, HLA-DRB1, HMGB1, HNRNPA1, HNRNPA2B1, HNRNPA3, HNRNPAB, HNRNPC, HNRNPD, HNRNPDL,
HNRNPF, HNRNPH1, HNRNPH2, HNRNPK, HNRNPM, HNRNPU, HNRNPUL1, HNRNPUL2, HOMER2, HOOK3, HSD17B8, HSP90AA1, HSP90AB1, HSP90B1, HSPA5, HSPA8, HTRA1, HTRA2, HUWE1, ID1, ID2, ID3, IDH3B, IDH3G, IER5,
IFITM2, IGFBP3, IGFBP4, IGFBP7, IGSF8, ILK, ILRUN, IMPDH2, INPPL1, IPO13, IPO4, IQGAP1, IQSEC1, IRF2BP2, ISLR, ITGB1, ITGB2, ITGB4, ITGB5, ITM2C, ITPR3, IVNS1ABP, JAG2, JAK1, JKAMP,
JMJD1C, JSRP1, JUN, KAT2A, KCTD12, KCTD5, KDM3A, KDM5C, KHDRBS1, KIAA0232, KIF20B, KIF5B, KLF4, KLF6, KLHDC8B, KRT13, KRT14, KRT16, KRT17, KRT19, KRT4, KRT5, KRT6B, KRT75, LAMC1,
LAMP1, LAMP2, LAMTOR1, LAPTM4A, LCP2, LDB2, LDHA, LDHB, LDHD, LENG8, LFNG, LGALS1, LGALS3, LIMD2, LIMK2, LMNA, LMNB2, LOC112694756, LOX, LPL, LRFN4, LRIG1, LRRC42, LTBP3, LUC7L3,
LZTS2, M6PR, MACROH2A1, MAFB, MAGED2, MAGED4, MAN1A1, MANF, MAP1LC3A, MAP3K14, MAP3K6, MAP7D1, MAPK7, MAPKAPK2, MAPRE1, MAPRE3, MARCKS, MAT2A, MBD6, MBNL1, MBNL2, MC1R, MCL1, MDH1, MEA1,
MED8, MEF2A, MEF2D, MEPCE, MEX3C, MFAP1, MFAP2, MFAP4, MFSD1, MGAT5, MIER3, MINK1, MKNK2, MLEC, MLF2, MMADHC, MMP10, MMP12, MMP14, MMP15, MMP2, MORF4L1, MORF4L2, MPC1, MRFAP1,
MRPS34, MSANTD2, MSANTD4, MSL1, MSRB1, MTCH1, MTMR3, MTMR6, MTPN, MXRA8, MYCBP2, MYH1, MYH2, MYH4, MYH8, MYH9, MYL12B, MYL6, MYL9, MYO1D, MYOF, N4BP1, NAA20, NAA50, NAB2,
NAMPT, NAPRT, NAPSA, NARS1, NBEAL2, NCAPG, NDFIP1, NDUFB8, NDUFV1, NDUFV2, NEK6, NEK7, NELFE, NEURL4, NFE2L1, NFIX, NFKBIA, NIBAN2, NID1, NIPBL, NISCH, NLGN2, NME2, NMT1, NOMO1,
NOP10, NPM3, NPTN, NR1D1, NR1D2, NR2F2, NR3C1, NRBP1, NRIP1, NT5C, NT5DC2, NUCB1, NUDT16L1, NUFIP2, OAT, OAZ1, OGA, OGDH, OGT, OLFML2B, ORMDL2, OSBPL9, OSR2, OST4, OSTC,
OSTF1, OTUD5, OVOL1, PABPC1, PABPN1, PAF1, PAIP2, PAXBP1, PCBP1, PCBP2, PCDHGC3, PCMT1, PCOLCE2, PDCD10, PDCD5, PDHA1, PDIA3, PDIA6, PDK2, PDLIM7, PEA15, PELI1, PER1, PFDN2, PFDN5,
PFN1, PGK1, PGRMC1, PHB1, PHB2, PHC2, PHF1, PICALM, PIP4K2C, PIP4P1, PIP4P2, PISD, PITPNA, PJA1, PJA2, PKM, PKN1, PKP4, PLCG1, PLCH2, PLCL2, PLEC, PLEKHO1, PLEKHO2, PLIN2,
PLK2, PLP2, PLS3, PLXNA1, PLXNB1, PLXNB2, PLXND1, PMEPA1, PNISR, PNKD, PNN, PNRC1, POLDIP2, PORCN, POSTN, POTEF, PPA1, PPIB, PPP1R18, PPP2CA, PPP2R5A, PPP4R3B, PPP6C, PRDX1, PRDX4,
PRDX5, PREB, PRELID1, PREX1, PRNP, PRP4K, PRPF19, PRPF40A, PRPF8, PRR33, PRRC2A, PSMA1, PSMA3, PSMA7, PSMB3, PSMB4, PSMB5, PSMB6, PSMB7, PSMC1, PSMC3, PSMC5, PSMD13, PSMD14, PSMD2,
PSMD7, PSME1, PSME2, PTBP3, PTGES3, PTMA, PTOV1, PTP4A1, PTP4A2, PTPN1, PTPN23, PTPRA, PTPRF, PTTG1, PUF60, PUM1, PUM2, PYGB, QKI, RAB10, RAB11A, RAB14, RAB1A, RAB1B, RAB24,
RAB2A, RAB34, RAB35, RAB3IL1, RAB5A, RAB5C, RAB5IF, RAB7A, RAB9A, RABEP1, RABGGTA, RAC2, RACK1, RAD23B, RALGDS, RALY, RANBP6, RANBP9, RAP1A, RAP2C, RAPGEF1, RARG, RBM10, RBM3, RBM39,
RBP4, RCE1, RCOR1, REEP5, RELA, RER1, REXO2, RFX7, RGL2, RGS19, RGS2, RHBDF1, RHOA, RHOB, RHOC, RHOG, RING1, RLF, RNASEH2A, RNASEK, RNF10, RNF11, RNF128, RNF139, RNF146,
RNF167, RNF26, RNF38, RNF39, RNF44, RNF6, RNPEPL1, ROCK1, RPL10A, RPL10L, RPL11, RPL13A, RPL15, RPL18A, RPL22, RPL22L1, RPL26, RPL27, RPL27A, RPL29, RPL30, RPL32, RPL36, RPL36AL, RPL37A,
RPL4, RPL5, RPL8, RPLP0, RPLP1, RPLP2, RPN2, RPS10, RPS11, RPS12, RPS13, RPS15, RPS17, RPS21, RPS23, RPS25, RPS27, RPS27A, RPS3, RPS4X, RPS6KA1, RPS7, RPS8, RRAGA, RRBP1,
RSL24D1, RSPO3, RTCB, RTN3, RTN4, RXRB, S100A10, S100A4, S100A6, S100A9, SAP18, SARS1, SCAMP2, SCN4B, SCYL1, SDC1, SDC2, SDCBP, SDF4, SDHB, SEC23B, SEC24C, SEC61A1, SEC62, SELENBP1,
SELENOF, SELENOP, SEM1, SEMA3F, SEMA7A, SERBP1, SERF2, SERINC1, SERINC2, SERP1, SERTAD2, SF1, SF3B1, SF3B6, SFRP2, SFTPA2, SGK1, SGPP1, SGSM3, SH3BGRL, SH3BGRL3, SH3BP5L, SH3D19, SH3GLB1, SHC1,
SHMT2, SIRPA, SLBP, SLC12A7, SLC15A3, SLC20A1, SLC22A17, SLC25A1, SLC25A11, SLC25A21, SLC25A24, SLC25A28, SLC25A5, SLC29A1, SLC2A1, SLC35A2, SLC35A4, SLC35B2, SLC38A1, SLC38A2, SLC39A7, SLC49A4, SLC4A2, SLC5A3, SLC6A6,
SLC6A8, SLC9A1, SMAP2, SMARCA2, SMC1A, SMDT1, SMG7, SMPD1, SMPD2, SMYD2, SND1, SNED1, SNRK, SNRNP200, SNRNP70, SNRPB, SNW1, SNX12, SNX17, SNX2, SNX3, SNX6, SOD1, SON, SORCS2,
SOX21, SPARC, SPI1, SPRY4, SPTAN1, SPTBN1, SRF, SRPRA, SRRM2, SRRT, SRSF1, SRSF2, SRSF5, SRSF7, SSRP1, ST14, STAB1, STAM, STEAP3, STIMATE-MUSTN1, STK26, STK38, STK40, STT3B, STUB1,
STX4, STXBP2, SUN2, SURF4, SUV39H1, SYCP2, SYNCRIP, SYNGAP1, SZRD1, TAB2, TAC4, TAF10, TAGLN, TAGLN2, TALDO1, TARDBP, TAX1BP1, TAX1BP3, TCEA1, TCP1, TEF, TESK1, TET3, TGFBI, TGFBR2,
THAP11, THOC2, THRA, THTPA, TIMM13, TIMP2, TIMP3, TLN1, TM9SF2, TM9SF3, TM9SF4, TMBIM6, TMED10, TMED2, TMEM115, TMEM120A, TMEM131, TMEM200B, TMEM208, TMEM258, TMEM259, TMEM50A, TMEM9, TMSB10, TMSB4X,
TNFAIP1, TNKS2, TNNI2, TNRC6A, TOP1, TOP2B, TOX4, TP53INP2, TPD52L2, TPM1, TPM2, TPPP3, TPR, TPT1, TRA2B, TRAM1, TRAPPC2L, TRAPPC3, TRIAP1, TRIM28, TRIM3, TRIP12, TRIR, TRPC4AP, TRPV4,
TSC22D1, TSC22D3, TSG101, TSPAN1, TSPAN3, TSPYL2, TUBA1A, TUBA1B, TUBA4A, TUBB, TUBB2A, TUBB4B, TUSC3, TXNDC5, TXNIP, U2AF2, UBA1, UBA3, UBA52, UBA7, UBAP1, UBAP2L, UBB, UBC, UBE2D1,
UBE2D2, UBE2D3, UBE2E1, UBE2J1, UBE2K, UBE2L3, UBE2Q1, UBE2R2, UBN1, UBP1, UBQLN4, UBR4, UBXN11, UBXN4, UCP2, UNC13D, UNC93B1, UQCRC1, URM1, USP19, USP25, USP9X, UXS1, VAC14, VAMP4,
VAMP7, VARS1, VAT1, VCP, VDAC2, VDAC3, VEGFA, VIM, VPS26B, VPS28, VPS52, VPS72, VSIG4, WASHC2C, WASHC4, WDR26, WDR83OS, WLS, WNK1, XAB2, XBP1, XPO6, XRN2, YBX1, YIPF1,
YIPF3, YPEL3, YPEL5, YTHDC1, YTHDF2, YTHDF3, YWHAE, YWHAG, YWHAH, YWHAQ, YWHAZ, ZBTB7B, ZC3H15, ZC3H7A, ZDHHC1, ZDHHC5, ZFAND5, ZFAND6, ZFP36, ZFP36L1, ZFP36L2, ZFTA, ZFTRAF1, ZMAT2, ZMIZ1,
ZMIZ2, ZMYND11, ZMYND19, ZNF148, ZNF32, ZNF512, ZNF512B, ZRANB1, ZRANB2

Down-regulated or lower (94):
ADAM32, AGMAT, AIRE, APOC4, ARGFX, ARSA, BTBD9, C5AR2, CCDC144A, CCL16, ELMOD1, ENPP6, ERVV-2, EXOSC6, FAM153A, FAM216A, FAM241A, FBXO15, FCRL5, FFAR1, FRRS1L, GOLGA6L6, GPR141, GPR149, GPR82,
GVQW3, HINFP, HSD11B1L, INTU, KCNK6, KLRD1, KRABD2, LRRC57, LZTS1, MPL, MZB1, NAA11, NAALADL2, NANOGP8, NHLH1, NKAIN3, NKX2-5, NOPCHAP1, NUGGC, OAS1, OR14J1, OR2AT4, OR2M3, OR4D9, OR4K13,
OR5AS1, OR6Y1, OR7C1, P2RY10, PCDHA4, PDF, PLCXD1, PRELID2, PRR11, PRSS55, RNFT2, RPAP2, SFT2D3, SGPP2, SLC22A9, SLC48A1, SLC51B, SLC60A2, SLFN12L, SPTLC3, SRD5A1, SRGAP1, STKLD1, SUPT20HL2, SYT13,
TF, TMC1, TONSL, TRIM45, TRNT1, VASH2, VIPR2, VMAC, ZBTB8A, ZC3HAV1L, ZNF26, ZNF382, ZNF431, ZNF514, ZNF534, ZNF549, ZNF66, ZNF662, ZNF773

Gene list: GSE189336 1 V 0 NITRIC OXIDE HUMAN
Study: GSE189336
